Set: AB-00-IL62_1uM
Species: Homo sapiens
Database: Harmonizome dataset NIBR DRUG-seq U2OS MoA Box Gene Expression Profiles
Description: Dose=1uM, Nky80, Adenylate Cyclase Type V Inhibitors targeting ADCY5 (Novartis, 2772368)
Link: https://pubchem.ncbi.nlm.nih.gov/compound/2772368
Set type: drug perturbation
Association: gene-drug perturbation associations by differential expression of gene following drug perturbation
Measurement: gene expression by RNA-seq

Increased expression (177):
LSM7, VIM, UQCRQ, MYL6, RPL18, CDC20, VAPA, RPS28, C19orf33, ELOB, RPL18A, LGALS3BP, LGALS1, ROMO1, RPL28, PSMB5, RPL35, COX8A, PGP, MYL2, VPS28, TRAP1, SCARA3, NDUFA11, RUVBL2,
POLR2L, RPS21, ATP6V0B, FES, RPS29, UBC, C12orf57, SELENOM, MYL12B, GAPDH, FKBP1A, PHPT1, IFITM2, RHOG, IFI27L2, COX7C, DPM3, COX6B1, NDUFS7, FAU, CD63, PSMB1, RPS15, UQCR11, RPS5,
TIMP1, CCNI, ATP5MC1, NDUFS4, URGCP-MRPS24, DCXR, MRPL41, COX5B, RPS16, ATP5F1E, RPLP1, PDZD2, SCAND1, DDTL, YIF1A, KDM5B, NDUFA13, SNRPD2, COXFA4, CLTB, PSMB3, PFN1, TMEM160, PSMB2, POLR2I,
RPS23, KRT17, RPLP2, CRYAB, ZNF90, SNRPA, SELENOW, SNRPB, MRPL51, RPS17, HSPB1, TIMM8B, IMPDH2, NME1, SF3B5, TUBB, KRT18, MRPL24, TNNI3, UBB, DNAH3, SSR4, UQCRC1, RNF114, PDXK,
SNU13, GADD45GIP1, SCO2, EWSR1, NDUFA2, TSPO, IDH3G, NAA38, RANBP1, IFITM3, MVP, TMEM256, UBA52, BAD, OAZ1, PPIB, ZNF581, NDUFB11, PAFAH1B3, MTLN, FAM50A, RPL37, S100A6, EDEM2, FBL,
RPS9, MT2A, RABAC1, HEBP1, CISD3, ZNHIT1, CIAO2B, NDUFS8, TUBB4B, S100A9, INF2, ATP5ME, SH2D4B, UFM1, UXT, NDUFB10, TBCB, RPL11, RPS11, RPA3, BSG, THOC6, POLD2, BCL7C, TBL3,
PLEC, PAXX, GEMIN8, MIB2, TMEM258, ETHE1, ZMPSTE24, HDAC5, LMNA, SIGIRR, EIF3K, RPS27A, RNF181, NDUFB7, MAPK12, PTGES3L-AARSD1, PRRX2, TUBA1C, DDX39B, MRPL23, GSTO1, ATOX1, YIF1B, FAAP20, FIBCD1,
RPL12, KIF22

Decreased expression (332):
HUS1 IGF2R ZFYVE21 NDN TPT1 YBX3 EEF1A1 ASPH ADIPOR1 PRAME CYFIP2 MPHOSPH6 LTAP1 GNAS PPP6R3 CDR2L UAP1 STARD4 TPM1 PTMA THAP3 HNRNPA2B1 ASIC1 FNBP1L YIPF5
SKA2 EPHX1 RPRD2 MED10 ANAPC7 NPTN DNAJC5 SLC35F2 SF3B3 TMEM123 MAGEA4 ACACA DAPK3 HNRNPAB SUV39H1 CBX1 TMEM87A VCP HNRNPUL1 FAM47E-STBD1 CABIN1 PFDN1 WBP2 NDRG1 COL1A1
NAPG AEN MRGBP LIN9 SUCLA2 MESD KXD1 CALB2 SUMO2 SSR1 ERCC3 FYTTD1 CLPTM1 MLLT1 ANGEL2 CDC123 ATXN2L WLS RARA PIM3 RSAD1 MYO5B CCDC6 SLC9D1 PBXIP1
CKAP4 PIGBOS1 HNRNPD FOXD1 MCM7 DDX17 NPPC APPBP2 GLRX5 KIF15 KIF7 SPARC PCBP1 OTUD3 GPRC5A CREBZF TBC1D24 PNMA1 CIAO2A STAU2 GOT2 LIN52 TINF2 EARS2 VASN
CMTM6 SERPINE1 MDC1 GNB4 FARP1 PRADC1 MED11 EIF3I PEX10 PKP2 MTHFD1L SIDT2 PI4KA MRPS7 MARCKSL1 MYBBP1A PMEPA1 VCL SSRP1 CLTC SPCS2 TTPAL ENTPD4 PPP5C JPT2
NMT1 ABHD2 CROT L1CAM FTSJ1 LRRC37B ZBED8L ZNRF2 MSANTD3 MTO1 SNRNP200 RAB29 MECP2 TCTN3 UPF1 CRIPT TYRO3 KANSL3 GUCD1 ISCA1 CNDP2 LSM1 DNAJB1 TRNAU1AP SMG7
ARMC10 EIF4G2 YWHAE ENOPH1 LAP3 AAGAB MTHFD2 WRNIP1 ABI2 SOCS6 MASTL XPOT NRM CRELD2 SRP54 POLDIP2 COPA SAE1 USP7 ZC3H14 ZSCAN25 CCNL1 METAP1 CASP6 MAT2A
PVR SYNCRIP CCAR1 THOP1 CBFA2T2 HAX1 TRIM16 CNOT11 TMEM237 CCZ1B AZIN2 ESYT1 HOXA9 TMEM87B SMAD7 PIK3R3 ZCCHC9 NUMA1 PTDSS2 ERI1 GRK3 EIF4B PLAT CENPO PRKCE
THBS1 ZNF74 PDE7A PARD6G WNT6 LRRC57 ACO1 MRPS18B TUFT1 STAM APP RAD23B TRO DBT PDLIM5 UBL4A SLC39A6 EFNA1 PNO1 ACAD9 BBIP1 CTNNA1 SLC25A51 CDK5RAP1 STARD7
MN1 USP5 TMEM186 NIPSNAP1 LASP1 ZKSCAN2 RAB5A ETF1 ACBD6 PHGDH BLOC1S5 VPS18 OSBPL10 PUM2 NT5C2 YTHDF3 COQ10B GAPVD1 CAPN2 CDK2AP1 UBA6 FBXL20 ACTR3 UBE2W IQCC
SPG21 OAZ2 SOS1 SLBP PEBP1 STK38 LPGAT1 OS9 RFWD3 DPEP2 UTP25 NELFA MBD4 PIGC MAGEA8 RAB7A UBE2V1 HLA-C GPR146 VMP1 SLC39A9 QTGAL MPV17L2 MICU1 KDELR1
ADAMTS1 NFKBIB PTS C12orf76 CYB5D2 DHRS2 LMNB2 IRS1 SLC37A4 GPT2 FKBP5 SPTY2D1 GLG1 LAPTM4B SRSF4 SMPDL3B PNN HOXC10 ADA RNASE3 LMO7 SLC25A44 CD44 CNN1 PLAGL1
IGFBP5 FEM1C PSME4 HMGN3 ARMC9 YBX2 SLC6A9 SNTB2 SLC39A14 CDC6 DDX5 MAPRE1 COASY EHD1 PMS2 RPL4 GPSM3 TMX2 ATG7 POMGNT2 NCAM1 CDC42EP4 SRRD MON1B LACTB
PCYT1A NUDT19 ARAP3 TYSND1 EEF2 CPSF7 VPS39
